Organism: Homo sapiens
Source: Enrichr library LINCS L1000 Chem Pert
Set type: genes differentially expressed after treatment with a drug or compound
Resource: https://clue.io/

Up-regulated or higher (185):
ACLY, ACOX1, ACRV1, ADH5, ADIPOR1, ADRA1A, AHCYL2, AK2, AKR1C2, AMDHD2, ANGEL2, ANGPT2, ANKRA2, AP1S1, AP1S2, APBB2, APMAP, APOE, APOOL, AQP4, ARHGAP28, ARID1A, ARSD, ASIP, ATP5MJ,
ATP6V0A2, ATXN2L, BAG4, BAP1, BATF, BCL7C, BEST2, BHMT2, BIN3, BRCA2, C11orf58, C11orf71, C1orf116, C1QA, C1QB, CA12, CA4, CACNA1D, CALD1, CBFA2T2, CCDC59, CCDC86, CCNA1, CCND1, CCND2,
CD58, CDC14B, CDK10, CDK13, CFH, CHERP, CHRDL1, CLCN7, CMAS, COG4, COL1A1, COPS7B, COPS8, COPZ2, CORO1A, CREG1, CRH, CSF2RA, CTAG2, CXCL5, CYP11A1, CYP4B1, DCAF11, DCTD, DDX52,
DHRS12, DKK3, DNMT3L, DPM2, DPT, DR1, DSG2, DST, DSTNP2, DUSP5, DYRK2, ECEL1, EDA, EI24, ELK1, EP400, EPB41L1, EPOR, EPS15, EPS8L1, ERBB3, ETV5, FAM174C, FAS, FBXL12,
FKBP3, FZD9, GADD45A, GHR, GNAI3, GNAQ, GOLGA1, GP6, GP9, GPR107, GRM1, GSC2, GTF2E2, GZMH, H2BC4, HAB1, HDAC6, HOMER3, IDUA, IL16, IPO13, ITGA2, ITGB4, ITM2B, KCND2,
KDM4C, KIF18B, LAMA3, LAP3, LHFPL6, MAP2K2, MEIS3P1, MELK, MT1G, MTERF3, MTF2, MTMR7, MXI1, MYNN, NAXD, NBR1, NCR3, NEU2, NEUROG3, NOP14-AS1, NOTCH1, NUP188, ODR4, OGFRL1, PAGR1,
PGM1, PIN1P1, PNP, PPP6R1, PROS1, PTK2B, PTPRF, RAB3GAP2, RAD50, RANBP9, RC3H2, RIPOR1, SLC17A7, SLC25A14, SLC2A6, SLC5A6, SPP1, SRCAP, STUM, TAF1A, TAF4, TCP11L1, THAP12, TMEM97, UBQLN2,
VCAM1, WASHC3, XK, YES1, ZNF516, ZNF586, ZNF813, ZNF814, ZNF816, ZWINT

Down-regulated or lower (219):
AARSD1, AASDHPPT, ABCA2, ACSBG1, ACTB, ACTR2, ACTR5, ACVR1, ADAM28, ADAM5, ADAMTS9, ADAT1, ADCY1, ADD3, ADSL, AGER, AK2, AKAP13, AKT3, ALMS1, ALOX5AP, ALX3, AMD1, AMIGO2, ANKRD27,
AP1M2, APAF1, APPBP2, AREG, ARHGAP25, ARHGAP33, ARHGEF40, ARL3, ASB1, ASGR1, ASIC2, ASMT, ATP2A3, ATP6V0E1, ATP6V1C1, ATP9A, ATXN3, AURKA, B3GALT1, BAD, BCKDK, BCL2L10, BCR, BHLHE40, BLK,
BMP7, BMX, BOP1, BTN3A1, BUB1, C2CD2, CACNB1, CALY, CAPN3, CASK, CASP10, CBX3, CD209, CD47, CD52, CD84, CDC14B, CDC16, CDH10, CDH18, CDK5RAP3, CDKL5, CDKN1C, CDV3, CEACAM5,
CENPE, CES3, CLEC4M, CLEC7A, CLOCK, CNOT7, COA1, COL10A1, COL5A1, COMMD4, CREB1, CROCCP3, CRYZ, CSPG5, CTAG2, CYP2A7P1, DCAF7, DCK, DDR1, DDX3X, DDX43, DEGS1, DENR, DHRS2, DICER1,
DKK3, DMAC2L, DUSP3, DUSP4, DYNC2LI1, EED, EFNA4, EHBP1, EIF1, EIF5A, ELF4, ENOPH1, EPHA4, EPHB1, EPRS1, EYA2, FBLN2, FBXO11, FBXW4P1, FDFT1, FERMT2, FGF18, FGFR2, FGL1, FHL1,
FKBP1A, FLJ11292, FOXD2, FRAT2, FTSJ1, FUBP1, FXYD7, FZD1, GABRP, GAP43, GAPDH, GFI1B, GGCX, GH1, GLOD4, GMIP, GORASP2, GPR161, GRAMD1B, GRIN1, GRM4, GTF2A1, H2AC8, H2AZ2, H2BC8,
H3C8, HAX1, HBB, HCN2, HLA-DMA, HOMER3, HROB, HTRA1, IFNA14, JPT2, KIF14, KNG1, KNL1, LAGE3, LINC00574, LINC01565, LSR, LYRM1, MAPK13, MAPKAPK2, MVB12B, MYBL2, MYL9, NALF2, NENF,
NIPSNAP1, NMT1, NOSIP, NPRL2, NUDT21, NUP133, NUS1P3, OLFML2B, OXCT1, POLG2, POLR1HASP, PPAN, PTPRC, RAB21, RAC2, RECK, RFX5, RPN1, RUVBL1, S100A13, SCRN1, SH3BP5, SLC25A46, SMAD3, SNHG32,
STAT5B, TCERG1, TIMM17B, TMCO1, TOP2A, TRAPPC6A, TSSK2, TUBB6, UBE2L6, UBE3B, UBE3C, UGDH, UTP25, VPS72, ZC2HC1C, ZNF839, ZNF84, ZNRF4, ZP2

Gene set: CPC003 PC3 24H-trichostatin a-10.0
